# Down-regulated Genes In The Liver Of 10 Mon HD Q140 Mice Vs Q20 GSE78273

Organism: Mus musculus
Source: Enrichr library HDSigDB Mouse 2021
Set type: gene signatures collected for Huntington's disease research
Resource: https://www.hdinhd.org/

Genes (41):
- Gsta13 (glutathione S-transferase alpha 13)
- Wnt9b (WNT family member 9B)
- Gcc1 (golgi coiled coil 1)
- Plin2 (perilipin 2)
- Ass1 (argininosuccinate synthetase 1)
- Map3k5 (mitogen-activated protein kinase kinase kinase 5)
- Stat3 (signal transducer and activator of transcription 3)
- Hnf4a (hepatic nuclear factor 4, alpha)
- Tacc2 (transforming, acidic coiled-coil containing protein 2)
- Cep85 (centrosomal protein 85)
- Rapgef4 (Rap guanine nucleotide exchange factor (GEF) 4)
- R3hcc1l (R3H domain and coiled-coil containing 1 like)
- Ptgds (prostaglandin D2 synthase (brain))
- Creb3l2 (cAMP responsive element binding protein 3-like 2)
- Slc51b (solute carrier family 51, beta subunit)
- Nr1i2 (nuclear receptor subfamily 1, group I, member 2)
- Abcb11 (ATP-binding cassette, sub-family B member 11)
- Cdip1 (cell death inducing Trp53 target 1)
- Oat (ornithine aminotransferase)
- Alg14 (asparagine-linked glycosylation 14)
- Nfxl1 (nuclear transcription factor, X-box binding-like 1)
- Rgs5 (regulator of G-protein signaling 5)
- Il1r1 (interleukin 1 receptor, type I)
- Slc25a22 (solute carrier family 25 (mitochondrial carrier, glutamate), member 22)
- Cth (cystathionine gamma lyase)
- Slc17a1 (solute carrier family 17 (sodium phosphate), member 1)
- Lhx6 (LIM homeobox protein 6)
- Ctif (CBP80/20-dependent translation initiation factor)
- Eif4ebp3 (eukaryotic translation initiation factor 4E binding protein 3)
- Armcx4 (armadillo repeat containing, X-linked 4)
- Gstm5 (glutathione S-transferase, mu 5)
- Ccar1 (cell division cycle and apoptosis regulator 1)
- Bco1 (beta-carotene oxygenase 1)
- Ugt1a9 (UDP glucuronosyltransferase 1 family, polypeptide A9)
- Aass (aminoadipate-semialdehyde synthase)
- Cryl1 (crystallin, lambda 1)
- Zbtb16 (zinc finger and BTB domain containing 16)
- Mipep (mitochondrial intermediate peptidase)
- Pecr (peroxisomal trans-2-enoyl-CoA reductase)
- Cdkn1a (cyclin dependent kinase inhibitor 1A)
- Tent5c (terminal nucleotidyltransferase 5C)

Study: GSE78273
